naproxen-5457
Homo sapiens, Harmonizome dataset CMAP Signatures of Differentially Expressed Genes for Small Molecules

Set type: small molecule perturbation
Association: gene-small molecule associations by differential expression of gene following small molecule perturbation
Measurement: gene expression by microarray

Increased expression (97):
ATOSB, RGS17, MAP4, NUDT18, APAF1, KRT15, NBL1, ERAP1, FCN1, PAPPA2, DAAM2, RABEP2, TRIM3, SGCE, CD36, CFLAR, VAMP2, RUNX1, RNF208, HDAC6, ELSPBP1, PLEKHO2, CDK19, PIP5K1A, TACC1,
TASL, TICAM1, ITGB3, NHERF2, GOSR1, STK17B, AGFG2, FRZB, EHD2, PCM1, SLC49A3, PDE1C, SKA1, MST1, BUB1, CLGN, RNMT, ASPH, CLEC1B, CREM, TFF2, ING4, TBX1, RASAL2, CACNA1D,
MADCAM1, FGF6, KCNK5, C3, ZNF235, RPL35A, CRTC1, CLDN11, UPK3B, SYDE1, FZR1, TBC1D22A, GK, MLLT10, DOCK9, MUC4, MAPK14, ARSD, LOC644450, LMAN1, ZNF287, XRCC4, ZNF750, SLPI, CRYGC,
COMT, NMT2, KYNU, CHST8, KIAA0319L, ZBTB22, PAIP2B, SLC4A7, RGS4, RPS2, ABHD18, RHAG, TCP11L1, LMBR1L, ICA1, FGFR1, PDIA2, SERPINI2, ARC, ITPR1, ETV6, HUS1

Decreased expression (100):
- ACBD4 (acyl-CoA binding domain containing 4)
- ACTG2 (actin gamma 2, smooth muscle)
- ACTL8 (actin like 8)
- ADGRE5 (adhesion G protein-coupled receptor E5)
- ALDOC (aldolase, fructose-bisphosphate C)
- ATP10D (ATPase phospholipid transporting 10D (putative))
- B9D2 (B9 domain containing 2)
- BBC3 (BCL2 binding component 3)
- BTF3P12 (basic transcription factor 3 pseudogene 12)
- C10orf95 (chromosome 10 open reading frame 95)
- CCNO (cyclin O)
- CD83 (CD83 molecule)
- CDON (cell adhesion associated, oncogene regulated)
- CHAC1 (ChaC glutathione specific gamma-glutamylcyclotransferase 1)
- CNKSR1 (connector enhancer of kinase suppressor of Ras 1)
- CST6 (cystatin E/M)
- DNAH17 (dynein axonemal heavy chain 17)
- DOC2A (double C2 domain alpha)
- DSPP (dentin sialophosphoprotein)
- ERN2 (endoplasmic reticulum to nucleus signaling 2)
- FBXO4 (F-box protein 4)
- FGD1 (FYVE, RhoGEF and PH domain containing 1)
- FOSL1 (FOS like 1, AP-1 transcription factor subunit)
- GLRA1 (glycine receptor alpha 1)
- GPATCH2L (G-patch domain containing 2 like)
- GPNMB (glycoprotein nmb)
- GRB7 (growth factor receptor bound protein 7)
- GTPBP2 (GTP binding protein 2)
- H2AC14 (H2A clustered histone 14)
- H2AC16 (H2A clustered histone 16)
- H3C6 (H3 clustered histone 6)
- H4C1 (H4 clustered histone 1)
- HHAT (hedgehog acyltransferase)
- HLA-DMB (major histocompatibility complex, class II, DM beta)
- HOXC10 (homeobox C10)
- IDI2-AS1 (IDI2 antisense RNA 1)
- IFT140 (intraflagellar transport 140)
- IL1RAPL2 (interleukin 1 receptor accessory protein like 2)
- IRF1 (interferon regulatory factor 1)
- ITGA10 (integrin subunit alpha 10)
- KCNF1 (potassium voltage-gated channel modifier subfamily F member 1)
- KCNMB3 (potassium calcium-activated channel subfamily M regulatory beta subunit 3)
- KCNMB4 (potassium calcium-activated channel subfamily M regulatory beta subunit 4)
- KLHL25 (kelch like family member 25)
- KLRG1 (killer cell lectin like receptor G1)
- LAMC3 (laminin subunit gamma 3)
- LHX1 (LIM homeobox 1)
- MEFV (MEFV innate immunity regulator, pyrin)
- MRPL41 (mitochondrial ribosomal protein L41)
- NDE1 (nudE neurodevelopment protein 1)
- NOS1AP (nitric oxide synthase 1 adaptor protein)
- NPIPB15 (nuclear pore complex interacting protein family member B15)
- PCDHB3 (protocadherin beta 3)
- PCDHGA10 (protocadherin gamma subfamily A, 10)
- PCDHGB5 (protocadherin gamma subfamily B, 5)
- PDE12 (phosphodiesterase 12)
- PDE8B (phosphodiesterase 8B)
- PDK2 (pyruvate dehydrogenase kinase 2)
- PODNL1 (podocan like 1)
- PRICKLE3 (prickle planar cell polarity protein 3)
- PRODH (proline dehydrogenase 1)
- PSG4 (pregnancy specific beta-1-glycoprotein 4)
- RAB11FIP5 (RAB11 family interacting protein 5)
- RFXAP (regulatory factor X associated protein)
- RIBC2 (RIB43A domain with coiled-coils 2)
- RNF39 (ring finger protein 39)
- RUSC2 (RUN and SH3 domain containing 2)
- S100A9 (S100 calcium binding protein A9)
- SCN10A (sodium voltage-gated channel alpha subunit 10)
- SCN1B (sodium voltage-gated channel beta subunit 1)
- SDC3 (syndecan 3)
- SLC12A8 (solute carrier family 12 member 8)
- SLC41A3 (solute carrier family 41 member 3)
- SLC67A1-AS (SLC67A1 antisense RNA)
- SMIM14 (small integral membrane protein 14)
- SRPX (sushi repeat containing protein X-linked)
- STAG3 (STAG3 cohesin complex component)
- STARD13 (StAR related lipid transfer domain containing 13)
- STEAP1 (STEAP family member 1)
- STEAP4 (STEAP4 metalloreductase)
- SUZ12P1 (SUZ12 pseudogene 1)
- TAOK1 (TAO kinase 1)
- TBL1Y (transducin beta like 1 Y-linked)
- TBX19 (T-box transcription factor 19)
- TESC (tescalcin)
- TET3 (tet methylcytosine dioxygenase 3)
- TGFB1I1 (transforming growth factor beta 1 induced transcript 1)
- TNS2 (tensin 2)
- TRAPPC14 (trafficking protein particle complex subunit 14)
- TSGA10 (testis specific 10)
- TUT1 (terminal uridylyl transferase 1, U6 snRNA-specific)
- USP20 (ubiquitin specific peptidase 20)
- VEGFC (vascular endothelial growth factor C)
- VIM (vimentin)
- WNT16 (Wnt family member 16)
- ZNF205 (zinc finger protein 205)
- ZNF446 (zinc finger protein 446)
- ZNF606 (zinc finger protein 606)
- ZNF665 (zinc finger protein 665)
- ZNF701 (zinc finger protein 701)
